# Bay 60-7550

Organism: Homo sapiens
Source: Harmonizome dataset DeepCoverMOA Drug Mechanisms of Action
Set type: drug perturbation
Association: gene-small molecule associations by differential expression of gene following small molecule perturbation
Measurement: protein expression by mass spectrometry

High expression (99):
PRDM16, PDE7A, HSPA1L, NGFR, ZSCAN29, PARD6A, C6orf141, SEPTIN5, MIDN, CLN3, POF1B, PLXNB1, KMT2B, CYP24A1, B2M, TULP4, GCH1, SPCS1, SEC61A1, STYK1, MYH3, IFITM3, SCLT1, CDPF1, PAFAH1B2,
RUSC2, RWDD2A, NR1D2, ANKRD36, SLC30A3, CYBA, NR4A2, TMC6, USP19, NR3C1, ABHD4, SLC43A2, NAA80, CD81, WIPI1, CAPN5, AZGP1, INO80D, WWC3, SLC16A6, CES2, FBXL15, PPARG, CFD, TMEM14C,
SLC41A1, MAGEA2, YBEY, SEMA3C, TMT1A, TRIM62, AGTRAP, TNK2, ELL3, NHS, SEC11C, GNAI2, TUFT1, CSGALNACT2, TBX3, TCTN3, ZNF226, MSX2, SIGIRR, FOXO1, CREB3L2, ABHD2, NRIP1, KCNK1, CRADD,
SEC61B, XIRP2, AREG, HMGB2, GDF15, MAP2K5, ISG15, ZDHHC12, SDF2, MCRIP2, DNAH1, SPTBN5, CYP51A1, GVINP1, CYP2U1, UXT, ANO8, OGFOD3, DLEC1, ORMDL1, PARL, SLC25A29, MTIF3, RNF167

Low expression (100):
TSPAN5 ANKRD22 HHEX ZNF839 ADGRF1 PROS1 CPA4 CCN3 IGFBP5 F3 GJB3 TNFRSF12A BDNF IGFBP6 PRKD3 ATE1 TTLL5 MNT TACSTD2 DENND4B ERRFI1 ZBTB45 TRIM15 ELK1 DNAH14
TMEM200A SERPINE1 MAST3 CORO2B TMEM40 ELF4 KLK6 USP27X NEU3 IL17RB PLA2G12A ALG3 BPTF NABP1 TRIB1 HAPLN3 ARHGAP23 APOBEC3B ZNF451 TNFRSF10D SLC38A2 SLC6A9 TNFRSF1A ST3GAL4 JPT1
ZNF564 NRP1 WHR1 TRAF5 TOX2 ZNF431 DUSP5 AMOT ARHGDIB LAMA3 MFF WNT16 UNC5B COA6 FOSL1 SPRY4 RCHY1 ADAM19 PPTC7 SYTL3 MRAS COA4 RASSF7 ZG16B GAS6
ELFN2 DNAH8 SLC25A26 BCAM DUS4L BCO2 BAIAP2 C6orf132 CCPG1 SOX4 HDAC7 ZBTB20 APOBEC3D TIAM1 HBA1 WNT10B ANKRD36C WLS UBAP1 DPY19L2 PLEKHN1 UBE2G2 CILK1 MYC UQCC6

Link: https://pubchem.ncbi.nlm.nih.gov/compound/135564787
